Organism: Homo sapiens
Source: Enrichr library Disease Perturbations from GEO
Set type: genes differentially expressed in disease samples or models against controls
Resource: http://www.ncbi.nlm.nih.gov/geo/

Up-regulated or higher (306):
ACSL1, ACTB, ACTR2, ADA2, ADAM9, ADAP2, ADAR, ADD3, AHR, ALDH1A1, ALDOA, ANXA4, ANXA5, APLP2, APOE, ARF6, ARHGDIB, ARL6IP1, ARL6IP5, ARPC2, ARPC5, ASAH1, ATP6V1A, ATP6V1B2, ATP6V1F,
B2M, BLOC1S2, BNIP3L, BSG, BST2, C1QA, C1QB, C1QC, C3AR1, C6orf62, CALM2, CAPG, CCL8, CCN2, CCR1, CD14, CD163, CD74, CD9, CEBPB, CFL1, CHMP5, CHURC1, CIAO2A, CLEC3B,
CLIC1, CLIC4, CLIC5, CMPK2, CNBP, CNN3, COLEC12, CORO1C, COX6A1, COX8A, COXFA4L3, CREG1, CSTB, CTSB, CTSD, CTSH, CTSL, CTSS, CXCL10, CXCL9, CYAT1, CYBA, CYBB, CYFIP1, DDX60,
DNAJC3, DPYSL2, DTX3L, EGR1, EMP3, ENO1, EPSTI1, EVI2B, FABP5, FCER1G, FCGR3A, FCGRT, FGF10, FGL2, FKBP5, FN1, FPR3, FTH1, FTH1P5, FTL, GBP1, GLIPR1, GLRX, GLUL, GNB1,
GNG5, GNS, GPNMB, GPX1, GPX3, GRB2, GRN, GSTO1, H1-0, H3-3B, H3P6, HERC5, HEXB, HLA-A, HLA-B, HLA-C, HLA-DMB, HLA-DPA1, HLA-DQA1, HLA-DQB1, HLA-DRA, HLA-DRB1, HLA-DRB5, HLA-E, HLA-F,
HLA-G, HLA-J, HMGB1, HSPB1, IFI27, IFI30, IFI35, IFI44, IFI44L, IFI6, IFIT1, IFIT2, IFIT3, IFITM1, IFITM2, IFITM3, IFNGR1, IFNGR2, IGK, IGKV1OR2-108, IGLJ3, IGLV1-36, IRF2BPL, IRF9, ISG15,
ITGB2, ITGBL1, ITM2B, JCHAIN, KCTD12, LAMP2, LAP3, LAPTM4A, LAPTM5, LCP1, LDHA, LGALS1, LGALS3, LGALS3BP, LGMN, LHFPL2, LOC100133583, LOC100505584, LOC100507328, LOC100510495, LOC728825, LTA4H, LY6E, LY86, LY96,
LYN, MAFB, MARCKS, MARCO, MFSD1, MMADHC, MNDA, MORF4, MORF4L1, MS4A4A, MS4A7, MT-ATP6, MT-CO1, MT-CO2, MT-CO3, MT-ND2, MT-ND3, MT1E, MT1F, MT1H, MT1HL1, MT1X, MT2A, MX1, MX2,
MYD88, MYL12A, MYL12B, MYL6, NCF1, NCF1C, NCF2, NCOA4, NFKBIA, NPTN, NR1D2, NRIP1, OAS1, OAS3, OAZ1, OLR1, PDCD10, PFN1, PLAAT4, PLD3, PLPP3, PLSCR1, POMP, PPA1, PPIB,
PPP1CB, PPT1, PRDX1, PRG4, PSAP, PSMA6, PSMB3, PSMB9, PSME1, PSME2, RAB8A, RAP1B, RAP2B, RASSF3, RBX1, RHOA, RNASE1, RNASE6, RNASEK, RNF13, RPS26, RSAD2, S100A10, S100A11, S100A4,
S100A6, S100A8, S100A9, SAMHD1, SAT1, SCP2, SDC2, SDCBP, SEC22B, SERINC1, SGK1, SH3BGRL3, SIGLEC1, SLC31A2, SLIT2, SNX10, SNX3, SOD2, SPP1, SRGN, SRP14, STAT1, SUMO2, TDP2, TENT5A,
TGFBR3, TLR2, TM9SF2, TMBIM4, TMEM123, TMEM50A, TMSB10, TMSB4X, TNFAIP6, TNFSF10, TNFSF13B, TRAM1, TREM2, TRIM22, TSPO, TUBA1B, TUBA1C, TXNIP, TYROBP, UBB, UBC, UBE2L6, VAMP3, VAMP8, VCAM1,
VSIG4, WARS1, XAF1, XIST, YBX1, YWHAE

Down-regulated or lower (294):
MMP2, CEMIP, EIF1, HTRA1, LUM, COL6A1, RPS4Y1, TAGLN, RPL39, TNXB, CDIPT, JTB, OGN, BASP1, RPL8, C1S, RPS18, SERPINF1, TUBB2A, NBPF11, RPL10, COL5A2, CD99, NNMT, PTGDS,
LXN, COL6A2, RPL18, ANGPTL2, CRELD2, RPL35A, TNC, GJB2, EEF1G, EEF1D, NBL1, RPLP0P6, RPS15, CHI3L2, EIF4B, UBA52, EIF4A2, COL1A2, LOC100287927, FAU, FMOD, MKNK2, HSPA1A, RPL18AP3, RPL19,
KDM5D, HBA1, IGF1, NARS1, MYH2, RPS14P3, ATP5ME, C3, ENPP2, IGLV2-11, NBPF15, QARS, RPS25, RSRP1, NBPF14, FAP, TIMP1, EIF3CL, MYH1, HIF1A, TNNC2, PAM, GJA1, C1R, CXCL14,
RPS24, TOMM7, TXNDC5, PCOLCE, THBS2, EEF2, RPL6, CRTAC1, HSP90AA1, NACA, NPIPB5, EIF3F, VCAN, NME1-NME2, DDX5, RPS29, CSN1S1, MTCH1, RPL26, ECRG4, CDK2AP1, CD63, OIP5-AS1, RPS12, ARMCX6,
TPT1, CCL5, HLA-DRB4, RACK1, NAP1L1, RPS2, RPL13A, RPS27A, RPL21, HNRNPA1P10, WBP1L, COL1A1, EIF3L, SCRG1, COL15A1, RPL32, A2M, RPS9, GTF2IP1, ANXA2P2, SNRPD2, RPL36, EIF3H, NPIPA1, RPL4,
RPS20, EIF3E, FBN1, MYL1, SYNE3, MB, CCL18, RPL3, CAP1, RPL10A, CRIP1, RPS8, COL14A1, SNHG6, RPS6, HERC2P9, ITGAE, RPL14, EIF3D, SFRP2, IGFBP4, RPLP2, RPS27, EFEMP1, RPL30,
RPS7, MMP9, COL5A1, MAGED1, SPARC, HSPA5, THBS4, RPL34, RPL13, SON, RPL36A, RPS15A, CST3, RPSA, POSTN, GOLGA8H, HSPG2, HUWE1, GJB6, NPM1, CXCL13, CTSK, PTMAP5, PLPP1, CKM,
PABPC3, RPL29, RPS11, MRC1, CD55, RPS16, ASPN, HNRNPA2B1, IGHV1-69, PLA2G2A, PHB2, RPS3A, PKD1P1, ATF4, SPCS1, NACA4P, TRBC1, RPL17, TTC3, IGLL3P, EEF1A1, RPL24, LYZ, F13A1, CCDC80,
RPL13AP6, UQCRB, TOMM6, FHL1, RPL7A, COMP, RPL9, RPL11, SERPINH1, COL6A3, PEBP1, MRFAP1, TIMP2, RPL31, PTMA, RPS14, DSTN, PRRX1, RPL15, SLC25A3, ODC1, RPS21, TGFBI, ATP5F1A, RPS5,
MXRA5, CCNI, LTBP2, HMGN3, BGN, SSR2, RPL23A, AEBP1, ACTA1, RPL38, FSTL1, MMP3, COL4A1, RPL5, IGKV3D-15, RPL27, ZNF721, RPLP0, MT-ND4, NID2, SEC11A, FBL, RPS3, RPL12, SASH1,
CFHR1, RAB13, SSR4, HSPA8, CCNL2, COL4A2, NOP53, CHI3L1, LDHB, CDK5RAP3, RPS28, RPL35, ACTA2, COL3A1, IGHV4-31, PRDX4, LAMB1, COX7C, IGKC, RPL7, RPL27A, RTRAF, HNRNPA1, NSA2, CCN5,
MRC2, NBPF9, HERPUD1, HEG1, GFPT2, PTTG1IP, RPL37, RPS13, IGLV1-44, RPLP1, RPL22, EEF1B2, RPN2, VIM, RPS17, RPS23, IL7R, SLC25A6, PARK7

Set: systemic lupus erythematosus (SLE) DOID-9074 human GSE36700 sample 512
Study: GSE36700
